Organism: Homo sapiens
Source: Enrichr library LINCS L1000 Chem Pert
Set type: genes differentially expressed after treatment with a drug or compound
Resource: https://clue.io/

Up-regulated or higher (44):
- MBNL2 (muscleblind like splicing regulator 2)
- SIRT3 (sirtuin 3)
- MBNL1 (muscleblind like splicing regulator 1)
- HSPH1 (heat shock protein family H (Hsp110) member 1)
- IGHM (immunoglobulin heavy constant mu)
- FBL (fibrillarin rRNA 2'-O-methyltransferase)
- BCAN (brevican)
- APBB2 (amyloid beta precursor protein binding family B member 2)
- AMZ2 (archaelysin family metallopeptidase 2)
- CROCC (ciliary rootlet coiled-coil, rootletin)
- PPP1R17 (protein phosphatase 1 regulatory subunit 17)
- ARHGAP25 (Rho GTPase activating protein 25)
- C3 (complement C3)
- GPR22 (G protein-coupled receptor 22)
- CASP6 (caspase 6)
- ADCY2 (adenylate cyclase 2)
- SLC37A4 (solute carrier family 37 member 4)
- CAT (catalase)
- CD33 (CD33 molecule)
- SYNGR3 (synaptogyrin 3)
- HEMK1 (HemK methyltransferase 1, mitochondrial release factors N(5)-glutamine)
- LYRM1 (LYR motif containing 1)
- B3GALT1 (beta-1,3-galactosyltransferase 1)
- ATXN7L1 (ataxin 7 like 1)
- AP2S1 (adaptor related protein complex 2 subunit sigma 1)
- PTK2B (protein tyrosine kinase 2 beta)
- CREB1 (cAMP responsive element binding protein 1)
- ERGIC3 (ERGIC and golgi 3)
- BCL7A (BAF chromatin remodeling complex subunit BCL7A)
- DRD1 (dopamine receptor D1)
- DERA (deoxyribose-phosphate aldolase)
- SH3BP5 (SH3 domain binding protein 5)
- ABCA1 (ATP binding cassette subfamily A member 1)
- CD24 (CD24 molecule)
- ZC3H7B (zinc finger CCCH-type containing 7B)
- GRTP1 (growth hormone regulated TBC protein 1)
- MELK (maternal embryonic leucine zipper kinase)
- CLDN7 (claudin 7)
- AKAP9 (A-kinase anchoring protein 9)
- CCL25 (C-C motif chemokine ligand 25)
- ALDOB (aldolase, fructose-bisphosphate B)
- GAS2 (growth arrest specific 2)
- GOSR2 (golgi SNAP receptor complex member 2)
- LOXL1 (lysyl oxidase like 1)

Down-regulated or lower (40):
ATP8B2, KIF3B, MCTP1, IGHM, KLK13, CACNA1I, KIAA0509, TPSB2, CDYL, HBB, EI24, NQO2, API5, NPAS1, PPP1R9A, ALDOA, PGRMC1, ARHGAP33, KIF5B, CYP39A1, MAP4K5, ITPR1, ITM2B, TRAM2, NEU2,
PNOC, DCAF6, CXCR5, KDELR2, ALDH9A1, P2RY2, CPNE6, PTPRC, EFCAB14, CD163, BEX4, YRDC, CLEC1B, CLEC2B, ASPH

Gene set: CPC010 MCF7 6H-stock1n-27488-10.0
